# TAPBP

Organism: Homo sapiens
Source: Harmonizome dataset LINCS L1000 CMAP CRISPR Knockout Consensus Signatures
Set type: gene perturbation
Association: gene-gene associations by differential expression of gene A following perturbation of gene B
Measurement: gene expression by L1000 assay

TAP binding protein (tapasin). This gene encodes a transmembrane glycoprotein which mediates interaction between newly assembled major histocompatibility complex (MHC) class I molecules and the transporter associated with antigen processing (TAP), which is required for the transport of antigenic peptides across the endoplasmic reticulum membrane. This interaction is essential for optimal peptide loading on the MHC class I molecule. Up to four complexes of MHC class I and this protein may be bound to a single TAP molecule. This protein contains a C-terminal double-lysine motif (KKKAE) known to maintain membrane proteins in the endoplasmic reticulum. This gene lies within the major histocompatibility complex on chromosome 6. Alternative splicing results in three transcript variants encoding different isoforms. [provided by RefSeq, Jul 2008] (NCBI Entrez Gene Database, 6892)

Increased expression (248):
AKR1C3, GAPDH, PERP, SULT1C2, GJA1, CCNG2, IPO13, TACSTD2, XIC, S100A9, KRT19, DKK1, MAP7, AMDHD2, GADD45A, TPSAB1, CITED2, H2BC5, SERPINB2, CEACAM6, SLC38A1, CNOT4, NEAT1, IFI6, IFIT1,
SPINK2, AMIGO2, H1-2, S100P, TPD52L1, STK26, SLC2A5, DEFA4, H2AC6, CSTA, VAMP8, CXCL10, NUPR1, PDLIM1, CXCL13, GALNT3, H2BC12, DSP, SPINK1, KRT7, S100A8, ATP6V1C1, TM4SF1, BAMBI, KRT23,
HMOX1, SOX9, PDGFC, KRT17, POLG2, ENPP2, BIK, TNFRSF12A, SPATS2L, GCNT3, CLDN7, STX3, HIRA, ANXA4, DDIT3, MPO, CHIC2, NMD3, KRT6B, PLK2, MGAM, PYCARD, CTSA, NT5E, BAG2,
SFN, RAB9A, ANKRD12, CPA3, LCN2, NDUFB5, TOX3, ARNT2, LTF, PPL, IFI27, PIK3CA, LGALS3, AKR1C1, KYNU, TUBB2A, SKAP2, MPC2, KRT6A, IL18, RND3, EREG, IFI44L, PAK1, MTX2,
FXYD3, S100A14, HNMT, PRSS23, DENND1B, PRSS8, PRSS21, POLDIP2, IL1RN, BPI, CST7, ATP5MF, HSPB1, H2BC9, TICAM1, IRAG2, EGR1, MAF, DNAJA3, PPP1R3C, IER5, G6PD, RNF128, CHAC1, AKR1C2,
SNAI2, SMPDL3A, SPATA20, KLK11, EPCAM, WASL, CLEC2B, TGFA, HSD17B2, GLUL, IRF9, SAT1, PEG10, TFRC, ACO2, ISG15, H2AC8, MARCHF6, DNAJB9, CEL, CA2, IFIH1, TGIF1, SERPINB5, KPNA4,
TNNT1, CYB5R1, CEACAM8, ACP1, CSRP3, UBE2L6, TGFBR2, CHMP5, ATP6V1E1, TMEM126B, RAD23B, SDC4, CTTN, MS4A3, NEU1, LGALS2, SH3GLB1, CCN5, APOBEC3G, RBX1, RND1, EPAS1, CKS2, SLC14A1, PTP4A1,
HBD, SLC16A1, RTP4, MS4A1, DCAF6, ZNF277, OSBPL1A, LYST, RRAGC, OAZ3, CEACAM1, H2AC25, GGT1, HSPB8, DLX5, RAB3GAP2, RPS26, PDCD6, INAVA, FAM117A, GDPD3, SERPINE2, PILRB, KRT5, ENC1,
RTN2, OSBPL10, AKR1B10, GULP1, SHC1, FGD6, EXOSC4, TSC22D1, HSPA8, CD79B, RAB25, EPS8, NFKBIE, HDAC9, OFD1, CLIC3, PHB1, STAMBP, RNASE1, ELANE, POLR1D, WSB1, DUSP5, STC1, ELOB,
RPL35A, MEST, ICAM1, TENT5A, CRYAB, SST, CD38, OPN3, PTRH2, ZBED2, REEP5, CCL20, BCAS4, RAMP1, WASF1, FGF13, RAB1A, ADAM28, PTK2B, CTSE, CD59, DEPTOR, MRPL18

Decreased expression (250):
RPS4Y1, USP7, TMSB15A, RTN1, DACH1, SPARC, BCHE, PUF60, SOX11, LGR5, NETO2, GAS1, AGTR1, NID1, MCAM, SORBS1, CHEK2, PRKCA, PRUNE2, TNS1, ARID4A, KIF20A, NES, KDM5D, SRGN,
SYNM, DDHD2, GGH, SYBU, SPOCK2, RET, DHFR, QKI, CDH2, AQP3, LYZ, FAM171A1, SPCS3, EIF1AY, MT1X, CD93, SHCBP1, PIMREG, CDH3, ENO2, LAPTM5, MYH10, RGS5, PTCH1, NRIP3,
MSN, TMEM45A, FGFR1, NTRK2, BIRC5, ADAMTS3, NAE1, MSLN, ANP32E, FMO2, EPHB2, LCP1, DDX3Y, NUCKS1, SUCLG2, TMEM255A, RUFY3, STK10, SRPX, NMT2, ICMT, REEP1, SV2C, MEOX2, PLAT,
KCNK3, SACS, SORD, TMEM204, LSM5, RNF144A, HSD11B1, NCAM1, HCLS1, ESR1, SELL, DLGAP5, NID2, PCP4, GARRE1, TGFBI, PKIA, PTK2, EIF4EBP1, DPYSL3, PCSK1, PLP1, NANS, FADS1, XPNPEP1,
C7, PTDSS1, PLK1, CACNA2D2, NUSAP1, ARHGEF10, PMP2, JAM3, LIG1, ANXA6, PXDN, FTO, GNAS, PALMD, KCND3, CBR3, NFASC, SEMA5A, SH2B3, ANOS1, ICAM2, OXTR, IL7R, ADAMTSL3, YKT6,
PTP4A2, PRKD3, LRP4, UBE2S, NEBL, ISOC1, NOVA1, KIF4A, DCXR, FERMT2, PBX3, PRKDC, RGS1, PDZD2, PSAT1, HELLS, GRK5, DIMT1, TSPYL5, RPS6KA1, NR4A2, NEFH, RUVBL1, ALCAM, TAGLN,
PDE3B, TCF7, TMEM109, NUP93, CENPF, ITM2A, ARAP3, GPM6B, ANP32B, LRRN3, PSIP1, CRIP2, MAL, LMNB1, EMP2, ADH1B, CBFB, MT1HL1, UBR7, RAPGEF5, RNF130, GIMAP4, ARHGEF40, SLIT2, GINS3,
ABCA8, OIP5, MARCKSL1, FABP4, SUB1, IDH2, GAS2, DMD, FBLN5, GBE1, GIMAP6, KANK2, DCTD, LGALS1, CDO1, HNRNPA3, CALCA, S100B, LEPR, SLC43A3, CXCL12, PODXL, LOXL2, CCNF, FANCI,
TACC1, PELI2, GAL, OGFOD1, FCGBP, IFI16, ST6GAL1, MT1H, HMGB1, DIRAS3, AQP9, GNAQ, PAPSS2, FZD10, PRKD1, RAD51, FOXM1, GSPT2, CDH6, ASF1B, FXYD6, SLC25A32, RASIP1, NNMT, FMO3,
RNASEH2A, SMC1A, AUTS2, CALCB, VIM, ADGRG2, HMGN5, TAC1, MATN2, ELOVL6, RBM38, TARDBP, TNC, TRMT5, ECI2, PTPRZ1, TYRP1, CDH5, CLDN5, LAMA4, GLTP, LPGAT1, NIPSNAP2, CXCL6, GOLM1

Link: https://ncbi.nlm.nih.gov/gene/6892
